# CPC006 PC3 6H-at-mlpcn csc-006-10.0

Organism: Homo sapiens
Source: Enrichr library LINCS L1000 Chem Pert
Set type: genes differentially expressed after treatment with a drug or compound
Resource: https://clue.io/

Up-regulated or higher (35):
SLC27A3, TRIM13, JUN, GRID2, PUM2, UBE2C, ASRGL1, ADRB3, TAF4, CCL25, ERLIN1, ANP32A, CAT, MAIP1, AURKA, C2CD5, MVB12B, CA14, SNCA, UBQLN2, ACSBG1, CDHR1, SMNDC1, BTF3P11, DCAF10,
ADH5, GREM2, GPD2, NOS3, DLEC1, ITGA4, ATXN10, CYP2W1, CDH3, PHKB

Down-regulated or lower (23):
CDV3, CDC14A, TUBB6, ASGR1, AFF1, APOA1, EPS8, IL16, MLEC, PMP22, NPR2, PNLIPRP2, ITGB3, MELK, NR2F6, ST3GAL6, HSPH1, ATP5MJ, RARB, RECK, NPY, PMPCA, NPBWR2
